# LJP005 HS578T 3H-PD-0325901-1.11

Organism: Homo sapiens
Source: Enrichr library LINCS L1000 Chem Pert
Set type: genes differentially expressed after treatment with a drug or compound
Resource: https://clue.io/

Up-regulated or higher (27):
XPNPEP1, LXN, TLE1, S100A8, PLA2G2A, ITM2A, COLEC12, TBC1D31, MN1, CALR, SOX4, IQGAP2, NR2F2, RGS1, RNASET2, NUPR1, RUNX3, BAMBI, GATM, GAS1, SIK1, SLC38A1, PVALB, REG3A, NEFH,
THAP11, SRGN

Down-regulated or lower (61):
ABCC3, ADRB2, AGTR1, ANK2, ASPH, CCL2, CCND1, CD24, CD52, CHST15, CLDN4, COQ8A, CXCL8, DKK1, DUSP14, DUSP6, EFEMP1, EGR1, EGR3, EMP1, ENC1, EPHA2, EREG, FOSL1, GABRP,
GLS, GSTT1, GTPBP8, HAL, HMGA2, HOPX, IGHD, JUN, LIF, LMO3, LRRN3, LTF, MAFF, MAP1B, MGLL, MMP7, MS4A1, MYC, NQO1, NT5E, PHLDA1, PHLDA2, PPA1, PTX3, RGS4,
RRAS2, SAMD4A, SFTPB, SORBS2, SPP1, SPRY2, SST, STX1A, TGFA, TLR4, VNN1
